Organism: Homo sapiens
Source: Enrichr library LINCS L1000 Chem Pert
Set type: genes differentially expressed after treatment with a drug or compound
Resource: https://clue.io/

Up-regulated or higher (24):
ABL1, ADCK2, ARMCX6, BAZ2A, BCR, BGN, BRAP, C2orf72, CA14, CCDC93, CFAP45, CLTB, COCH, FGA, GNL3L, GPATCH8, ITIH4, LOC100499177, LOXL1, MBNL1, MYO1F, RBMS1, WASHC3, ZNF821

Down-regulated or lower (53):
- ATP6V0E1 (ATPase H+ transporting V0 subunit e1)
- PLPBP (pyridoxal phosphate binding protein)
- DPT (dermatopontin)
- ALOX5AP (arachidonate 5-lipoxygenase activating protein)
- TBC1D1 (TBC1 domain family member 1)
- AKAP9 (A-kinase anchoring protein 9)
- CD24 (CD24 molecule)
- NRTN (neurturin)
- NRCAM (neuronal cell adhesion molecule)
- NPAS2 (neuronal PAS domain protein 2)
- ZNF148 (zinc finger protein 148)
- DLEC1 (DLEC1 cilia and flagella associated protein)
- APOC4 (apolipoprotein C4)
- ARSD (arylsulfatase D)
- DRAP1 (DR1 associated protein 1)
- IGF1R (insulin like growth factor 1 receptor)
- SKIC2 (SKI2 subunit of superkiller complex)
- APEX1 (apurinic/apyrimidinic endodeoxyribonuclease 1)
- LHX1 (LIM homeobox 1)
- AGPAT1 (1-acylglycerol-3-phosphate O-acyltransferase 1)
- CAPG (capping actin protein, gelsolin like)
- BTBD3 (BTB domain containing 3)
- TSKU (tsukushi, small leucine rich proteoglycan)
- SYNRG (synergin gamma)
- HSPA1A (heat shock protein family A (Hsp70) member 1A)
- DNMT1 (DNA methyltransferase 1)
- CCDC106 (coiled-coil domain containing 106)
- IDH2 (isocitrate dehydrogenase (NADP(+)) 2)
- IFT74 (intraflagellar transport 74)
- MNAT1 (MNAT1 component of CDK activating kinase)
- HFE (homeostatic iron regulator)
- ANKRA2 (ankyrin repeat family A member 2)
- MPZL1 (myelin protein zero like 1)
- DBP (D-box binding PAR bZIP transcription factor)
- ADCY9 (adenylate cyclase 9)
- ANK1 (ankyrin 1)
- HUS1 (HUS1 checkpoint clamp component)
- NRSN2 (neurensin 2)
- CYP4A11 (cytochrome P450 family 4 subfamily A member 11)
- PTMA (prothymosin alpha)
- CRYGB (crystallin gamma B)
- AKAP13 (A-kinase anchoring protein 13)
- BBIP1 (BBSome interacting protein 1)
- CDH3 (cadherin 3)
- AGRN (agrin)
- MTCL1 (microtubule crosslinking factor 1)
- COPS8 (COP9 signalosome subunit 8)
- TAF4 (TATA-box binding protein associated factor 4)
- ALPK3 (alpha kinase 3)
- SFRP1 (secreted frizzled related protein 1)
- ABR (ABR activator of RhoGEF and GTPase)
- TAF6 (TATA-box binding protein associated factor 6)
- BMP7 (bone morphogenetic protein 7)

Gene list: CPC006 RMUGS 6H-fluspirilen-4.21
